CPC003 PC3 24H-ssr 69071-10.0
Homo sapiens, Enrichr library LINCS L1000 Chem Pert

Set type: genes differentially expressed after treatment with a drug or compound
Resource: https://clue.io/

Up-regulated or higher (13):
ATP1A1, LMF2, EMC7, NRBP1, ASPH, DCAF8, ADRA1A, CRBN, ENPP1, IDH2, PHKB, ATP6V1E1, MYCBP

Down-regulated or lower (25):
- ADAMTS7 (ADAM metallopeptidase with thrombospondin type 1 motif 7)
- AKTIP (AKT interacting protein)
- ALDH7A1 (aldehyde dehydrogenase 7 family member A1)
- BTBD7 (BTB domain containing 7)
- BTD (biotinidase)
- CLEC5A (C-type lectin domain containing 5A)
- CUL4B (cullin 4B)
- FLJ11292
- GABBR1 (gamma-aminobutyric acid type B receptor subunit 1)
- GPR161 (G protein-coupled receptor 161)
- IGF2R (insulin like growth factor 2 receptor)
- IGFALS (insulin like growth factor binding protein acid labile subunit)
- IL22RA1 (interleukin 22 receptor subunit alpha 1)
- IMPG1 (interphotoreceptor matrix proteoglycan 1)
- LINC00574 (long independently transcribed non-coding RNA 574)
- LRRC41 (leucine rich repeat containing 41)
- MELK (maternal embryonic leucine zipper kinase)
- MYL9 (myosin light chain 9)
- NFIB (nuclear factor I B)
- NPRL3 (NPR3 like, GATOR1 complex subunit)
- NRP1 (neuropilin 1)
- PHC1 (polyhomeotic homolog 1)
- PPFIBP2 (PPFIB scaffold protein 2)
- PPIA (peptidylprolyl isomerase A)
- TRAPPC6A (trafficking protein particle complex subunit 6A)
